CDC5L
Homo sapiens, Harmonizome dataset CM4AI KOLF21J CRISPRi Gene Perturbation Atlas

cell division cycle 5-like. The protein encoded by this gene shares a significant similarity with Schizosaccharomyces pombe cdc5 gene product, which is a cell cycle regulator important for G2/M transition. This protein has been demonstrated to act as a positive regulator of cell cycle G2/M progression. It was also found to be an essential component of a non-snRNA spliceosome, which contains at least five additional protein factors and is required for the second catalytic step of pre-mRNA splicing. [provided by RefSeq, Jul 2008] (NCBI Entrez Gene Database, 988)

Set type: gene perturbation
Association: gene-gene perturbation associations by differential expression of gene A following perturbation of gene B
Measurement: gene expression by RNA-seq

Increased expression (337):
ONECUT1, SPHK2, GAS1, LRRC8C, LYSMD4, RINL, ST3GAL1, RFX5, STMN2, GLIS2, SLC12A4, VPS16, GPR141, TM6SF2, HARBI1, SLC22A3, LIN37, TMEM198, FLT4, MAFF, ADO, SNX16, RIT2, IPO13, PITPNM1,
OPRM1, ANKRD55, H2BC9, TMEM35A, DHFR2, CLTRN, CPEB2, RAB3A, NALF2, ALKAL1, SRSF3, NCMAP, SLC49A3, THAP7, EHD2, SUV39H1, ELAVL3, PLXDC1, CTBS, NECAB3, PKP3, H2BC17, IER5, DHDH, KLK1,
MYT1L, KNDC1, AKAP6, TERB1, LDHD, ZNF283, NAPSA, KLHL35, SCARA3, DNAJC5G, RACGAP1, FLYWCH1, FGF21, MITF, H4C13, MARCHF4, CSP2, SLC9C2, LFNG, SLC25A20, INA, KCNIP3, MYRFL, GPR183, CSNK2A2IP,
ZNF324, GLIS1, CNTNAP1, GCC1, PDZK1, ZNF181, CEP19, TNK1, IRAK3, BOLA2B, PNMA2, SLC25A48, APLN, TMEM272, NME9, AIFM2, CMYA5, HSD3B7, GASK1B, TNC, FBXO8, MEIKIN, TM6SF1, MINDY1, HS1BP3,
PDF, CEACAM1, GRID1, ACSL6, ACSL1, SDCBP2, TMEM196, GC, SPATA24, SRP72, AMOT, MRPS35, ALOX5, CFAP410, ZNF222, MGAT4C, BORCS6, GNGT2, LINGO3, UNC93A, LRRC75B, VSIR, RCAN1, RADX, ZNF524,
CAPN6, DIP2B, MYORG, CNNM1, MYH2, COL13A1, ATP6V1G2, EOLA1, CLXN, HAP1, GGACT, VASH1, MINAR1, NTMT2, POLR2J2, SERTAD1, LCAT, SLC25A10, IFIT1, LRFN1, TMEM266, CCDC92, FAM171A2, INAFM1, IQGAP3,
UNC80, CFAP52, HAL, SAMD14, GTSF1, PABPC5, CCDC121, C1QTNF4, SEMA3F, SEMA3D, FAS, ZNF25, PDE1C, PPP2R5B, DGAT2, ANKRD13B, CCKBR, PRKG2, VMAC, MSR1, CEACAM19, NGFR, ZFP69B, ACE, LRRC17,
JMJD4, SKAP1, AURKC, ZNF385A, ITGA10, FZD9, CETP, FLRT1, RGS8, COL5A1, CYP2J2, TLCD2, OSTM1, FSTL3, TNRC18, HHIPL1, AGER, FITM1, AZIN2, BMX, SPINK8, FICD, CST6, GEM, TCEANC,
SYNE1, CBX7, FATE1, MAMDC4, FAM50B, DLL1, PKHD1L1, PAGE4, BAIAP2L2, SPATA1, CEBPA, ZNF541, EXTL1, MDGA2, CABP1, POLDIP3, SNCB, ANKS4B, C14orf93, ARHGAP25, SOWAHD, PCDH10, RFX4, SYPL2, TGFA,
MAN2A2, SWSAP1, KCNH6, SAXO2, HLA-DQB1, LHX1, DGKA, IGFBP3, RNASEL, PROM2, PCDHGA11, BTBD17, ST8SIA5, CCDC177, TPH2, EVI2A, PLAC8L1, GRM1, RAMP1, ART3, TRHR, CRYGC, B3GNT3, MMP20, RASSF5,
TSHZ1, SP6, SP8, HMX2, PLXNA4, PODNL1, ARTN, GMPPB, CFAP57, NRSN2, HIGD1B, POMT2, LAG3, DNAH5, CDAN1, NATD1, UAP1L1, INPP5D, PPP1R3B, GRIK3, GMIP, EVI5L, C10orf90, THEM6, OR2H2,
ADAP2, INSL6, BCL3, ZNF487, EYA4, KAT2B, MS4A12, DKK2, ZNF641, CDC42EP5, TBKBP1, MYOZ1, TRMT10A, XPO5, NT5C2, HOMER2, ATP5IF1, BTBD9, CD58, CLDN3, BBS7, KRABD2, WDR86, SNRPA1, SRD5A3,
SMARCE1, RMND5B, EIF5A, KLC4, SCARB2, EEIG1, ZNF786, MEX3C, SNRPA, UACA, PWWP2A, DHRSX, ZNHIT1, DUT, OXNAD1, KDM2B, C22orf39, NAPA, POLE, PRDX2, PCYT2, ZNF446, LGR5, PRR14, SEMA6D,
CLN3, PPP6C, CDC14A, FARP1, MRPL10, ARHGEF3, ZNF32, BSCL2, TUBB2B, CEP164, DSP, KYAT3

Decreased expression (160):
C17orf58, PHLDB2, FERMT1, LENG8, LOXL2, HACD2, RNF11, MINDY3, SLC22A15, OTULINL, ODF2, ATXN1, CAPRIN2, AMN1, NBN, RHOG, TMCC2, FAM86B1, RARRES1, CLCN5, TRIM8, ZUP1, LPAR2, ZNF41, CACNA1H,
KCNJ6, CCDC149, CORO1A, ARSG, OLFML2A, VEGFA, ANKRD44, DCLRE1C, NOP53, TTC8, METTL25, CA10, ARRDC4, ZNF550, FREM1, SLC41A1, SYT13, FASTKD3, RAB32, ABCC10, ANO7, CNNM4, MEGF10, B3GLCT, GARIN1B,
CABYR, BAK1, PPP1R1C, SMUG1, SIK2, SLC6A9, ALDH7A1, ZNF175, SPSB2, EIF4A2, RDX, ZNF772, ZNG1E, PHACTR2, CHSY1, LOC107985101, COCH, TARBP2, CTC1, AFAP1L2, OMD, TMEM150C, NMT2, FRRS1L, NSUN3,
HEATR5A, LRPAP1, YEATS2, NKX1-2, BTN2A2, SLC31A1, HS3ST3B1, ICA1L, ZNF384, COBLL1, POLL, NEFH, NRG1, MDN1, TUNAR, COL18A1, MORN1, TTC12, SMIM13, VPS36, RUSC1, RRAS2, AP5Z1, TTC13, TYSND1,
MBLAC2, C1orf210, SARDH, ACSM6, ZBED8, XDH, FEM1C, INTS7, SIRT5, GSE1, SUCLA2, EFNB3, TMEM192, IRAK1BP1, BNC2, FAM133B, MRPS6, PWP2, MAP7D1, FEM1A, INPP5F, FKBP8, CALN1, FLVCR1, IGSF3,
TMEM205, WDR89, MYO10, AKR7A2, RTKN2, CFL2, MOCS2, PUF60, ATP5PO, HCFC1R1, ASB7, TRMU, POLR3B, CMTR2, CCNB1, LAMA2, WARS2, ZNF611, MRPL23, CMIP, WDR74, NUB1, FBXO42, TMED2, NCAPG2,
MLH1, TANK, TANGO6, ELOVL5, ORC5, TOGARAM1, PIGL, PTPRD, ANAPC15, RPS6KA3
